Perturbed factor: ESR1 (DataSet_01_111)
Organism: Homo sapiens
Source: KnockTF
Method: differential expression after knockdown or knockout of a transcription factor or cofactor; direction is not given

Most changed genes, in the source's order (500):
RASGRP1, MYC, CXCL12, RBM24, STC2, SYBU, SGK1, PDZK1, EGR3, ATRNL1, SLC14A1, CCDC68, FOS, AGR3, NPY1R, TMEM87B, SIGLEC15, RLN2, RHOBTB1, NEK7, PGR, CENPK, RAMP3, PMAIP1, HEY2,
C1orf226, IGFBP4, SYTL5, MPPED2, C1QTNF6, FABP5, C6orf141, LBR, ACLY, ZNF488, CRISP3, TMEM65, ABAT, GFRA1, ID2, AHRR, ELOVL2, CCN5, SPOCK1, DHRS2, MIGA1, RAB31, FSIP1, DLGAP5, MBOAT1,
RGS22, VXN, C5orf24, CDH26, PTTG1, GASK1B, PKIB, ZNF750, HEG1, MREG, SYDE2, ST8SIA4, PRSS23, PLEKHA1, ELP3, RERG, APOBEC3B, NR1D2, FOXC1, CAV1, RAB30, IL1R1, MFHAS1, CBFA2T3, JAK2,
KCNK5, CA12, TIPARP, TIPE1, CCNG2, MYOF, SLITRK6, CCND1, FHL2, TAF4B, ENTREP1, RPRM, ZNF516, HS3ST3A1, C1orf210, SULF1, GLA, ID1, NECAB1, RIOK1, FAS, GNAI1, LOXL1, KLHL15, RET,
IL17RB, HOXD8, CFL2, NOC3L, CAPN8, GAS2L3, PABPC4L, HMMR, AKIRIN1, PUS1, SHC4, UGT2B15, PSRC1, SEPTIN10, AEN, TPD52L1, DNMT3B, TDG, ASCL1, KIF3A, SLC16A9, PGCKA1, CALCR, ZNF680, SNX16,
FKBP4, H3C2, ZNF703, SPA17, FUT4, KLK6, HSD17B11, COL12A1, CENPW, CEMIP2, NEK2, PRR11, URB2, FOLR1, SLC17A5, KIF14, SACS, CDKN3, WASF1, H1-0, PDP2, FKBP1B, NEURL1B, MATR3, LDLRAD3,
TWNK, LGALS1, SERPINA5, NIPSNAP2, HOMER1, LYAR, BYSL, ACSS3, SLC38A2, UAP1L1, DSCAM, GGH, THBS1, THBD, NEIL2, TROAP, IGSF5, PSCA, NPY5R, SCUBE2, NBPF4, SLC7A11, NOLC1, CTDSPL2, UNG,
LRGUK, UHMK1, SLC26A2, PSG2, AKR1C3, FLVCR1, NUDT1, UBE2A, PSG4, OXTR, AGPAT5, SLC11A2, HSPA2, IFI27, TAF1D, CHRNB1, C9orf152, TGM2, ANP32E, DDIT4, TPBG, PRAG1, SPATA18, GCH1, PPRC1,
TFPI2, AREG, PCTP, FAM110C, LONRF2, SPRING1, PUS7, ASPM, KCNK6, SLC24A3, LIAS, EFR3A, MYEOV, GPAT3, SIAH2, STRADB, ITGA2, GPR87, NBPF1, KLK11, CDK6, CYP1A1, OPN3, SCT, SLC22A4,
OSBPL11, PCDH7, POLR1C, BAMBI, MTCH2, TESK2, COL21A1, NMU, SHISA2, RLN1, RRS1, DBP, HPDL, HSPB1, PITX2, MYBL1, HEXIM2, CPLX1, ENPP4, C12orf60, PIP4P2, TMPRSS3, SLC25A44, TP53INP1, GSTM4,
SAMTOR, PTTG3P, FRK, CUEDC1, NPNT, FJX1, SLC2A10, YBX2, INSIG1, ADCY1, SNAI2, NRIP1, CFAP44, CDCA7L, TRIL, PNRC1, ABCA12, SPPL2A, CA2, CDC25C, POGLUT1, GPX3, EDARADD, GEMIN5, PPAT,
H3C3, TCN1, WDR4, PSTPIP2, LYSMD3, SLC25A19, DNAJC12, LYN, SRM, ALKBH2, CCNA2, PSG9, CD44, ARL6IP6, STEAP3, KIF23, MICB, KLHL28, AHR, CLIC3, HIPK3, NUSAP1, FOSL1, SACK1D, FXYD4,
RPL22L1, AGBL2, LOXL3, EPN3, CSPG5, CENPA, N4BP3, DDX21, LOC148709, HSPB8, ARL6IP1, DPH2, SLC16A7, ASS1, INHBA, CSGALNACT1, SINHCAF, KCNK15, CAP2, PFKFB3, KBTBD6, RAPGEFL1, RPP40, FLNB, SLK,
LGALS8, TSKU, ID3, NRCAM, DENND1B, WRN, PAX9, ZNF292, NOM1, TCF7L2, CISH, PPFIBP2, GEMIN4, RPIA, NR2C2AP, NT5E, RAB27B, SLC7A5, PTGR2, ALDH1A3, AMOTL1, MYBBP1A, RAI14, PDGFRL, ANLN,
ZNRF1, CDCA7, BAZ2B, TMCO6, METTL1, PLEKHF2, IFITM1, ULK1, NRK, MOCOS, PDP1, SPRY1, NAT10, TTLL12, DEPDC1B, COL5A2, LAMB3, EPHA4, CRYBA4, UTP4, FOXA1, LYPD6, DNMBP, ADGRE5, SEC31B,
CELSR2, WIPF1, NIP7, EHHADH, H2BC17, GLDN, ZIC2, AMD1, DCDC2, CCDC86, CYP24A1, RSBN1L, ACTR3B, AQP3, PLTP, GFOD1, TMEM170B, HMGB3, OAS1, STK3, TNIK, RNFT2, ENDOU, EMILIN3, SFXN2,
WDSUB1, IFTAP, PIGW, GAB2, MYB, JAK1, AKAP1, BDKRB2, TMEM120B, SLC20A1, LRIG3, ENC1, RABEPK, SAT2, SMAD5, GJA10, NOTCH2NLA, PNPT1, PDCD11, PALLD, CLTRN, H1-10, LOC286083, SLC35F2, IPO4,
RGS17, CLIC4, RPF2, AMPD2, PNP, RCL1, CERT1, UTP14A, TENT5B, CUTC, ITGA6, COL1A1, LACTB, QPCT, ZNF281, RRP15, ABHD13, PHLDA1, MEIS1, TMEM63C, GBP3, ABCE1, KYNU, IPMK, NXT1,
SLC27A2, BMPER, NYNRIN, INPP4B, PLOD2, ZNF630, ZNF165, ESR1, PRKCH, SLC16A1, TMEM17, NPVF, SLC19A2, POLR1G, ARHGEF26, TIFA, EIF5B, PIMREG, ERLIN1, AKAP5, ELOVL4, YRDC, RACGAP1, HSH2D, IRX3,
FBXO7, ZNF296, OGFRL1, RRP9, TBC1D30, PMS2P5, CDC25B, H3C6, RAB8B, CDCA3, FSIP2, CUZD1, MAOA, KCTD20, TRMT1, DCPH1, ZFP30, H2AC6, PMEPA1, FRAT2, GRAMD2B, KIFC1, GINS3, MCM10, MCM6
